# colon adenoma DOID-0050912 mouse GSE422 sample 650

Organism: Mus musculus
Source: Enrichr library Disease Perturbations from GEO
Set type: genes differentially expressed in disease samples or models against controls
Resource: http://www.ncbi.nlm.nih.gov/geo/

Up-regulated or higher (427):
Csnk1a1, Polr2f, Anxa3, Brk1, Scd2, Nop56, Tuba1c, Rab3d, Emp3, Tuba1b, Park7, Clu, Tff2, Zfp36l1, Rps16-ps2, Psma6, Itgb1, Zfp706, Lamb3, Atp6v1g1, Tmem165, Pcbp1, Pgk1, Rpsa-ps10, Snrpd2,
H2ac6, Polr2g, Tagln2, Anxa8, Dnaaf10, Rpa1, Laptm4b, Flii, Minpp1, Tmem123, Eef1a1, Fabp1, Fkbp1a, 1110004F10Rik, Sprr2i, Gtpbp4, Atp5pf, Ets2, Romo1, Selenof, Mcpt1, Pla2g2a, Phldb2, Rps26, Tpm4,
Ctps1, Psma5, Rpl7a, Arl4c, Jund, Itm2c, Pabpc1, Rpl8, Rplp0, Cript, Litaf, Timm23, Cdc42, Prkar1a, Mdh2, Grb7, Nucb1, Vamp8, Fdft1, Tsc22d1, Sprr2a1, Ubc, Cbx6, Sprr2g, Hat1,
Cdh5, Gnai3, Myl12b, Actr3, Rpl23a, Anxa4, Gstm5, Lmna, Elob, Ptp4a1, Itpr2, Septin2, Rpl13a, Rps6, Lamp2, Perp, Ldha, Rpl7, Cadm1, Slc31a1, Apoa4, Cd24a, Psmd14, Cfi, Tmprss2,
Anp32b, Ptpn1, Nhp2, Ptpro, Mmp14, Krt20, Ndufa7, Lpcat3, Glrx3, Lgals3, Dctn3, Polr2l, Tmem119, Fos, Clptm1l, Rps18-ps6, Atp1b3, App, Gm7367, Rps3, Cnpy2, Dsg2, Gart, Gpn1, Sertad1,
Snx6, Rps10, B4galt6, Mia2, Gm15772, Tmod3, Sumo3, Dbnl, Arln, Map7d1, Zmynd8, Npc1, Lpp, Sf3b5, Vmp1, Pum3, Snrpe, Cyba, Psapl1, Tomm7, Scarb2, U2af2, Yy1, Rab11a, Ndufb5,
Anxa1, Psmd1, Spats2, Tmem176b, Mmp7, Cxxc1, Galnt1, Tmem223, Basp1, Gng5, Cdk2ap1, Pcna, Foxq1, Taf10, Tcf12, Cd47, Tgif1, Hspa4, Krt7, Myl9, Hmgb3, Id2, Txnl4a, Rac1, Cpne1,
Pgm2, Nckap1, Ahnak, Mrpl52, Htra1, Jtb, Anxa11, Tubb6, Rps5, Dynll1, Ly6a, Tspo, Gsk3a, Ptgr1, Pno1, Sod1, S100a10, Timm17a, Tubb5, Brd4, Hdgf, Ppia, S100a11, Tpi1, Ewsr1,
Rpl3, Ran, Dsp, Hdlbp, Hif1a, Sri, Dnajc10, Il1rl1, D030029J20Rik, Cavin3, Mrpl18, Sdhaf1, Nme3, Sumo1, Csde1, Skp1, Dnajc8, Ctsl, Ezr, Gnas, Hsp90ab1, Lrrc59, Cd9, Mcpt2, Shisa5,
Gm11353, Ahcyl1, Slc25a4, Itgb4, Egln2, Rpl34, Cog6, Lss, Calm2, Sprr2e, Aldoa, Tpgs2, Rplp1, Pitx1, Rab5if, Lamp1, Bok, Adipor2, Rpl19, Atp6v0c, Sprr2f, Ywhag, Tmem14c, Rbbp7, Cdc42se1,
Jpt1, Rps11, Cbfb, Rhou, Sec11a, Irak1, Nras, Gm12693, Slco5a1, Hmgn1, Glmp, Yap1, Txndc5, Armc10, Rpl28, Cd14, Tab2, Eif3j1, S100g, Cct7, Chd4, Rack1, Arf1, Clptm1, Clic4,
Psmb1, Ilrun, Snx3, Ddb1, Ptpn9, Cst3, Rpl18, Plp2, Otud7b, Gapdh, Actn1, Gpd2, Timm13, Ftl1-ps2, Psmc6, Sugt1, Slmap, Gpi1, Rpl37a, Pcyox1, Plat, Cidea, Itgav, Myadm, Sypl1,
Ctnnb1, Ly6e, Rflnb, Lmo7, Tceal9, Rps2, Errfi1, Wbp1l, Gorasp2, Sec24c, Micos10, Tmem234, Rnf4, Lamc2, Tmed10, Sar1a, Gar1, Psma3, Abcf1, Ddit4, Ggh, Rpl10, Anxa5, Kdelr1, Nop10,
Nek7, Hsd17b4, Pgam1, Ifitm3, Gadd45b, Saa3, Smdt1, Laptm5, Acly, Tuba1a, Ctsd, Rpl6, Ppp1r14b, Wfdc18, Emp1, Eif1, Cstb, Selenoh, Midn, Akr1b8, Gstm1, Surf2, Mad2l1, Gsto1, Sprr1b,
Pdap1, Gnai2, Atp5mk, Oaz1-ps, Tnfrsf11b, Rps15a, Ssrp1, Cyth2, Rnf181, Smarcc1, Rin2, Sft2d1, T, Uqcrq, Grhpr, Impdh2, Arhgef7, Ywhaq, Msx1, Cnn3, Glo1, Nisch, Dynlrb1, Casp6, Gpx5,
Prdx1, Psmd12, Anxa2, Slc44a1, Krt8, Fxyd3, Sprr2b, S100a6, Dcn, Rpl13, Stmp1, Ang3, Vcp, Zc3h3, Rps27rt, GM20341, Cdkn1c, Npc2, H3f3b, Srsf9, Kcnk1, Cops6, Eng, Atp6v1d, Spp1,
Phlda1, Akr1a1, Actr2, Cyb5r4, Slc60a1, Col4a1, Top1, Gja1, Mir686, Strap, Pla2g12a, Rps3a1, Rtn4, Rpl27a, Tnk2, Sqstm1, Igf2r, Rnf11, Prom1, Myh9, Slc1a4, Ctse, Npm1, Cr1l, Pkm,
Fn1, Actg1

Down-regulated or lower (173):
1700097N02Rik, 6430706D22Rik, Aadac, Abcg2, Abracl, Acaa1a, Acaa2, Ace2, Acta2, Adamdec1, Ahcy, Aifm1, Akr1c13, Aldh1a1, Aldh9a1, Aldob, Ap1ar, Ap3d1, Arpc2, Arrb1, Atp5f1a, Atp5f1c, Atp5if1, B2m, B4galnt2,
Ca4, Calml4, Ccl25, Cdx1, Chgb, Clca1, Cmbl, Cox6c, Cox7c, Cps1, Ctss, Cyb5a, Cyp4v3, Ddx17, Defa17, Defa2, Defa20, Defa23, Defa24, Defa26, Defa30, Defa35, Dgat1, Dhrs7b, Dnajb11,
Dnm1, Dstn, E2f8, Enpep, Epb41l4aos, Epcam, Epn1, Erdr1x, Etfa, Fabp2, Fahd1, Fam3d, Fbp1, Fcgbp, Gm14326, GM19491, Gm4354, Gm6570, Gna11, H2ax, H2az2, Hadh, Hint2, Hnrnpdl, Hnrnph1,
Hspa1a, Hspa1b, Hspd1, Hsph1, Igf2bp2, Igha, Igkc, Igkv6-23, Il10rb, Inpp5a, Irf8, Ivns1abp, Kif22, Krt19, Lclat1, Lgals2, Lgals4, LOC100044627, LOC674800, Man1b1, Mark2, Mcoln2, Mgst1, Mpc2, Mrfap1,
Muc13, Muc17, Ndufa2, Ndufa5, Ndufab1, Nr1h4, Nudt19, Oat, Otc, Pdcd4, Pepd, Pigr, Pithd1, Polr1b, Polr2c, Ppp1cc, Pptc7, Psenen, Psmb10, Psmb9, Ptges3, Ptma, Rasa4, Rdh7, Reg3a,
Reg3b, Reg3g, Rpl10a, Rpl22l1, Rpl37, Rpl41, Rpl5, Rpn2, Rps19, Rps24, Rps28, Rrbp1, Rsrp1, Scin, Sdhb, Septin5, Serinc3, Serpinb6a, Sesn1, Sgk1, Shroom3, Slc12a2, Slc25a15, Slc27a2, Slc51a,
Slc5a1, Smad1, Smarcd2, Socs2, Sowaha, Spef1, Srrm1, Srsf11, Srsf5, Srsf6, Srst, Ssx2ip, St3gal4, Stt3b, Tff3, Tpt1, Tspan8, Txn1, Ubl3, Ugt1a10, Uqcrc2, Ybx1, Zg16

Study: GSE422
